CPC006 EFO27 6H-cot-10b-44.4
Homo sapiens, Enrichr library LINCS L1000 Chem Pert

Set type: genes differentially expressed after treatment with a drug or compound
Resource: https://clue.io/

Up-regulated or higher (54):
ADH5 ADRA1A AP2S1 ARHGAP28 BMAL1 CCND3 CD40 CD86 CLN8 CMAS CSNK2A1 CYP2A7P1 CYP51A1 DMWD EID1 ERBB3 FGF14 FRMPD1 GINS3 HERC6 HSD17B11 HUS1 IDUA IFNA2 IFNGR1
IGFBP1 IL27RA JMJD6 KLF3-AS1 KLK3 LILRA2 MAT2A MATCAP2 MBNL1 MNAT1 NFIB NPM1 OGFOD2 PLEKHH3 PPFIBP1 PTBP2 PTK2B PTPN6 RTN3 SLC1A4 SORBS3 SYNRG TADA3 TEAD3 THY1
TOMM70 TPP1 TRPM3 VAV3

Down-regulated or lower (89):
ASB1, ZNF148, OXCT1, RAB11B, ZNF821, CTTN, ATP5MJ, CA5BP1, FBXW4P1, NOSIP, CDK10, CCL18, ARHGEF4, ACAA1, CDC14B, ERN1, SKIC2, CHD8, CNDP2, GNPDA1, PCM1, EXOG, C2, TFDP1, ABCF2,
CEP97, AKT2, ZNF83, ELAVL1, COPE, IVD, COG7, CUL4A, ASIC2, GRIN1, COL8A1, PGRMC1, FKBP1A, CYP2R1, INTS3, COL4A3, ATP6V1D, CXCL5, RRP1B, CCL22, DDR2, TP53AIP1, C11orf71, ACHE, ING1,
EIF2B3, FKBP2, DHRS2, TMEM97, ECEL1, ZNF862, BCL7A, ARHGEF6, KIF2C, INF2, CIB2, ADAM11, DNAJC12, ENPP1, IGF2R, DDB2, AGK, ANGPT2, COL19A1, GYS1, ISL1, AGER, PPIL2, HLA-DMA, ARHGAP25,
DGKZ, FAM222B, DOCK2, ESRRA, ALPK3, ACKR1, ARRB2, GLP2R, COPZ1, AICDA, MTMR7, LINC01565, MTERF3, GYG2
